# CPC013 MCF7 6H-BRD-K53592093-10.0

Organism: Homo sapiens
Source: Enrichr library LINCS L1000 Chem Pert
Set type: genes differentially expressed after treatment with a drug or compound
Resource: https://clue.io/

Up-regulated or higher (13):
- AKR1A1 (aldo-keto reductase family 1 member A1)
- GAPDH (glyceraldehyde-3-phosphate dehydrogenase)
- ESR1 (estrogen receptor 1)
- MVB12B (multivesicular body subunit 12B)
- PPID (peptidylprolyl isomerase D)
- PLEKHH3 (pleckstrin homology, MyTH4 and FERM domain containing H3)
- LSM14A (LSM14A mRNA processing body assembly factor)
- DNTTIP2 (deoxynucleotidyltransferase terminal interacting protein 2)
- MARS1 (methionyl-tRNA synthetase 1)
- KIAA0753 (KIAA0753)
- FOXM1 (forkhead box M1)
- CUL5 (cullin 5)
- AKIRIN2-AS1

Down-regulated or lower (12):
AKR1C1, ARHGAP25, COPS7B, COPS8, CRYZ, DDR2, DDX19A, EYA2, FFAR2, LYRM1, PRB1, ZZEF1
